Organism: Homo sapiens
Source: Enrichr library RummaGEO DrugPerturbations 2025
Set type: genes differentially expressed after treatment with a drug or compound
Resource: https://rummageo.com/

Up-regulated or higher (996):
CDK5RAP3, FLT4, PTPRM, PARP4, KAZN, HTATIP2, PCDH18, RGMB, BCL11B, RARB, SPATA18, HIPK2, GRAMD4, TRIB1, FCHSD1, PTGER2, TSPAN18, MID2, HDAC5, EDNRA, WBP2, INHBA, ITGB3, DIRAS3, ZC3H6,
STX3, YPEL5, SNAP25, BIRC3, ZMYM2, SERPINB9, REEP2, COL17A1, DNAJB5, DTWD1, UBE2R2, ADAMTS2, MFNG, PACS2, PITPNC1, H1-0, TNIP1, CREB3L2, GLUL, ZNF514, TCF21, RICTOR, COL6A1, MOB3C, TRNP1,
CCDC169, GUSB, GNS, BMX, ADAMTS4, EPB41, RNF144B, OAS3, PDLIM1, MAMDC2, SERPINB6, PDE5A, HBEGF, ALDH3A1, RNASE1, DIAPH2, SNAI2, FOSL1, SPATA13, USP13, ADAMTSL4, IFITM1, FDFT1, GSR, LOXL2,
USH2A, ENO2, HOXB3, MSMO1, FMNL3, EPHA4, DDR2, EFS, TBX3, HAS2, SDR42E1, TRIM22, CDPF1, GRAMD1C, SLC50A1, ALDH1A1, LRRC32, ECE1, GFPT1, BCAP31, ARRB1, ARHGAP4, TMEM108, RASSF2, BTG1,
MTSS1, ATG9A, PLA2G4C, KMT2B, NTNG2, SSPN, STXBP1, KALRN, MNMIP1, CPEB2, RCN1, MELTF, COL18A1, PEAR1, METTL9, APOL6, MTSS2, MMRN1, TRIM25, TBC1D30, PLCG2, HEYL, GBP2, RHBDF1, SAMD9L,
VAMP8, RELN, SELENON, AMOTL1, ADAMTS9, MYSM1, JAK1, IFI6, SLC25A28, IL32, IGFBP2, DENND4C, HRH2, ZSWIM6, APBA1, S100A6, SLC37A4, SULF2, FAM107A, NEK3, SEC14L2, HLA-B, BAALC, ITGA6, HP1BP3,
FMNL1, DCBLD2, EIF4A2, MBOAT7, GPR176, SLC38A1, ABLIM1, ATL1, USP25, BMP6, UBR4, SLC35E2B, LRRC1, YBX3, ISG15, LGALS9, HIF1A, CFLAR, SIX4, VKORC1, CD46, STAT5A, GRID1, PLCG1, NRN1,
SPOCD1, STAT2, NCKAP5, DTX3L, RNF213, WNT2B, DCHS1, LURAP1L, EGFR, IGFBP6, XAF1, NR5A2, LAPTM5, CARD16, IFI44, FERMT3, TBKBP1, GPC1, HIP1, PDPR, CD1D, CRADD, GALNT6, FLII, SLC16A7,
MYLK, EBF4, TJP2, MARCHF6, ITPRIPL2, PRCP, MMD, ARL10, PODXL, HLA-DRB1, POPDC3, PRKD2, DNASE1L1, FYCO1, APLN, RNASEK, CGNL1, CYTL1, PCDHGC3, GOLGB1, HLA-E, NTSR1, ELAPOR2, SLITRK5, WDR91,
APP, MFF, ITGA5, TSC22D1, ZFYVE9, FOXF1, NPC1, AP3M2, UBE2E1, ALDOC, PLD3, CAPN5, PSME2, FST, ADGRL2, LRFN5, SGIP1, NETO2, SPRY2, HSD11B1, COL27A1, CD59, EVC, BDKRB2, AFAP1L1,
PTPRD, FMOD, BTN3A1, PSMB9, TYRP1, ASRGL1, GPC6, AK5, METAP2, STK17A, FGFR1, C11orf96, EFL1, GAA, COL5A3, OAF, TBXAS1, TKT, SPTBN2, MX1, PSG3, RAI14, SOX11, CHRM2, TIMP1,
CD47, UBA7, JAG2, INPP4A, ADAM15, TMOD2, PALD1, HSD3B7, TTC3, STEAP1B, ACSS2, BCAM, ACD, PLEKHG4, SAYSD1, NOTCH4, TUT7, KDSR, SCAMP1, DDX60, SYNJ2, NBEAL2, ERN1, DUSP5, SNRK,
CD9, NOTCH1, GBE1, CAVIN3, MFGE8, OAS1, NDRG1, IRAK2, STOM, PAG1, NAB2, CIMAP1D, STMN3, PIK3C2B, SHISA5, SLC6A6, ANGPT2, FAM24B, PTGER4, ABCA3, IGF2BP2, ADGRF5, SASH1, PNPLA6, PLPP3,
ABI3BP, SLC26A6, PTPN7, STC1, TSPYL2, ZNF862, PDK3, SCN1B, THBD, TCIRG1, CCND2, HYAL2, RAP1GAP2, TRIOBP, RNF138, KIAA0040, OTOF, LAMC1, PDE7B, GBP4, PLEKHG1, SLC7A11, STEAP2, ACR, COLEC12,
FRY, ARFGEF3, PLEKHG4B, SLC44A2, BTAF1, DUSP4, CLEC14A, HLA-A, CCDC149, KLF10, LMO4, GPR37, ERC1, TMC6, LYST, PTK2, ERCC1, SVIL, CLU, SMOC1, PTGR1, NMT2, MGAT4A, NBAS, ST6GALNAC3,
REC8, PDGFB, ZNF804A, SCARF1, CRYL1, RGS5, PSG7, FLT1, MKNK2, LRRN1, ERCC2, S1PR1, SKAP2, RGS7BP, EMP1, RALGAPA2, OAS2, STRN4, TAL1, COL4A6, SLC31A1, LEPROT, FKBP10, ECH1, TARBP1,
HPCAL1, ECI2, CYYR1, DOK7, RALGDS, GMPR, DNAJC21, P3H3, PARP9, MEAK7, EPB41L4A, CYP27A1, ICA1, SHANK3, AOX1, MCTP1, TMEM88, APOBEC3F, NLGN2, KCNJ2, IFI27, TOX2, TFPI, PROCR, EMCN,
TNFAIP3, STAT1, NUMA1, DBNDD1, NLRP1, PREX2, CD55, LIN7A, KLHL36, CRYBB2, HMGCR, NT5E, DDX17, AKAP12, IL3RA, ADM, LY6E, MAP3K20, CTSB, TNFRSF21, ADAMTSL1, FNIP2, NXN, TXNRD1, CSPG4,
MINAR1, APOL3, ARHGAP26, HTRA3, LCP2, CRAT, SCN5A, RCN3, MAFG, NEK9, LGALS3, ADAM23, CLDN7, ICAM2, FAM3A, INSIG1, MALL, MAP3K5, SLFN5, TIE1, TENM3, PRDX5, TNFSF4, CD68, MAST4,
PKIG, GLT8D1, APBA2, IL7R, PARP10, ANKH, CCND1, ESM1, CRTAC1, DRAP1, MTUS1, PRXL2A, CALCRL, CRTC3, BLK, SHANK2, TCEA3, CST3, SLC7A14, GJD3, SOCS3, DYSF, KDR, PXDN, TMEM8B,
NPRL3, LMNB2, TRPC6, PDE3A, ADPRHL1, SDHA, PLAUR, ASPH, SRGAP2, AHRR, POPDC1, VPS39, APLP2, PSME1, MOSMO, JAK2, CARD8, NTF3, SPAG9, CLIP4, FZD7, PDXDC1, HOXB4, AREG, RELB,
ANGEL1, ITPR3, MAST2, KIAA0513, PPFIBP1, OGA, LAMB3, ARHGEF2, CAMKK2, AHCYL1, FEZ2, SOX18, SYNE3, ITGA10, INKA2, HS3ST3B1, R3HDM2, USP20, SH2D3C, PRNP, VEGFB, GPX4, SLC9A7, VASH1, FOXK1,
ARHGEF10L, RNF145, NALF1, PRSS12, IGFBP4, PAQR8, AHR, FCHSD2, SERPING1, JCAD, PLAU, RUSF1, SLC1A1, PTCD3, HOXB5, CD44, SLC1A4, PPP2R3A, DBNDD2, USP18, KIRREL3, CCNI, USP49, PPARG, CUL4B,
TUB, ETNK1, RAB5B, LPIN2, SOX12, ADGRG6, IFIH1, YIPF6, HEY1, COL6A3, THRB, NIPAL3, PREX1, LINGO3, TNFRSF10C, SQSTM1, DUSP12, TMEM132A, ARHGEF7, CDYL2, PTPRF, RAB8B, UBE2L6, IRF9, ORAI2,
PHGDH, PRKCH, ERAP1, VWF, SCAMP3, ATP8A1, ACE, PDIA5, ADGRG1, SLC25A37, ERRFI1, ARHGAP17, COL6A2, L3HYPDH, LGALS3BP, GIMAP6, RALGPS2, R3HDML, CAPN2, ITPKC, ERG, NCAPG, KITLG, ARMCX2, MSANTD3,
FKBP1A, CLDN5, ZNF521, FMN1, EFEMP1, PNISR, SLITRK1, MCAM, SLITRK4, FGF5, PLEKHN1, ROBO1, RGL2, DYRK3, NQO1, RHOV, RPS6KA3, CEACAM21, C1orf115, CRACD, SEMA3A, TENT5A, GRN, LYVE1, MAP4K4,
MAPK8IP3, F11R, SAMHD1, KLF9, BAZ2A, IGFBP5, WNT5B, RAB3B, MGLL, ZBTB42, KLHL5, TTLL11, ABLIM3, TTC17, EML1, HINT3, RNF115, MTHFR, NAMPT, PCED1A, PPM1F, B2M, ALAS1, ARHGAP12, NOVA2,
PARP14, PLEKHM1, IL33R, CD82, SLC12A6, LIMCH1, HOXA9, CHST15, SEMA4G, PGF, GBA2, GABARAPL1, BCL6B, PCDH1, PCDHGB7, IL15RA, BBS2, TAPBP, DRAM2, SOCS2, FGD5, OCRL, STRIP2, NUCB1, NPTX1,
MYO10, NBR1, MGST1, ANKRD33B, MYO9B, S1PR4, PHC2, PHF11, VGF, NHSL2, DEAF1, BCL6, CDH5, DENND4B, RIGI, ATP2B4, TSTD1, FAM171B, ATG16L2, DDX3Y, FAM110A, LTBP1, HLA-C, ARFGAP3, KSR2,
NHERF2, ZBTB26, APOL1, LMAN1, RRM2B, MEX3A, CETN2, RNF149, FKBP11, CTTNBP2, STAB1, PIGT, ARHGEF15, GSDME, SQLE, NFE2L3, SRXN1, PLSCR1, DDX60L, EIF2AK2, AFF3, DUSP6, HELZ2, CLIP3, EXOC6,
DENND3, SDC1, FAM107B, MACIR, ZBTB4, SIX1, LZTS2, THSD4, PRKAG2, INSC, REEP3, WSCD1, PUM2, OSGIN1, PTGDR, LAMA4, SOD2, LXN, FAM114A1, IL13RA1, LTBP4, CDH13, QSOX1, MMP12, NOTCH3,
PIR, CHPT1, C1QTNF5, ANO10, GIMAP1-GIMAP5, LRRC36, PPARGC1B, PDE2A, MGP, LPCAT4, PSMB10, CRELD1, H6PD, CMIP, SHROOM4, TVP23B, SH2B3, SFTPA2, FYN, SH3BP5, ABCC1, TRIM5, SEMA6B, ZNRF1, CPT1C,
SHE, SUCLG2, SEMA6D, PPP1R3B, CBFA2T2, MLPH, ART5, C2CD2, NTN4, IQCJ, FBXW8, NOMO2, SNX9, DIP2C, PFKFB3, GALNT18, ZMIZ1, TOP1, NR1D2, HCLS1, TMCC3, MDK, BACE2, FBP1, RAPGEF1,
TXNIP, ROBO4, CUL9, RTN4, TRHDE, SLC6A8, FCGRT, RHOQ, TMEM132B, TBX2, PYGB, HOXB6, PPARA, CHST2, SPTLC2, LRP8, PDP2, COTL1, RASGRF2, BTBD2, CSF2RB, IL33, FAM131A, TNFRSF6B, XRRA1,
GMFG, EIF4E1B, CDCP1, VPREB3, TNFSF18, SIPA1L2, SYNGAP1, MPZL2, ITGA1, PDIA3, SLC14A1, UACA, FBXL17, ATP11A, RUNX3, MUSK, LY6G5C, TCAF2, ARHGAP24, PDE4B, TMEM107, SCHIP1, SCRN2, NANOS3, ESAM,
CCNG1, SLC25A36, METAP1, SPRY4, CLEC1A, CASP4, MMRN2, PECAM1, OGT, TEF, SLCO2A1, SORD, BEX4, ZFP36L1, PDPK1, ATP1B1, CPM, JUN, HMGCS1, CXCL8, COL12A1, WNT5A, RFX8, THBS2, CD109,
SCN8A, PRCD, KCNH8, FKBP9, PALMD, HMOX1, PIK3CG, GPR161, IFT27, SCUBE3, TM4SF1, MMP17, NABP1, KIF21B, HERC6, DKK3, GCLM, C12orf75, FASN, DNM2, GSTM3, KMT2A, PRKAR2B, TRIM56, PTGIR,
CLIP2, HTRA1, PPP2R5A, PGGHG, E2F7, RBL2, PDGFRB, PHEX, NBPF14, TBX5, EREG, ACVRL1, LPCAT1, RFLNB, GSDMC, SAMD8, TENM1, SLC4A7, HMCN2, RASIP1, EPAS1, GHDC, PHLDA1, TINAGL1, ATM,
MAP2K3, CCL5, CRISPLD2, USP48, PGAP1, MYO1D, NEO1, SNTB1, ACACA, SH3RF3, TPCN1, SERINC3, ETV1, TNFRSF1B, SLC15A3, PAMR1, SREBF2, DCAF10, DHCR24, CDC50A, ZNF75D, EXT1, CRMP1, BRAF, MERTK,
SMURF2, PFN2, PPY, FAM20C, HECW2, CETP, FMN2, HEXA, MYO5A, AKAP8L, SLC16A12, SEMA3F, EXD3, CPNE1, GDF15, SBF2, MYO9A, CD93, GAL3ST4, ADCY6, IFI44L

Down-regulated or lower (950):
ABAT, ABCA8, ABCB8, ABCC5, ABCD3, ABITRAM, ACAA1, ACO1, ACOT7, ACTA2, ACTN1, ACTR2, ACTR3, ADAM10, ADAM12, ADAM19, ADAM9, ADAMTS6, ADD1, ADD3, ADGRA2, ADGRE5, ADGRL3, ADGRL4, ADI1,
ADPGK, AFAP1, AGPAT2, AKT1S1, ALCAM, ALDH1L2, ALDH9A1, AMIGO2, ANKLE2, ANKRD1, ANKRD50, ANLN, ANP32B, ANP32E, ANPEP, ANTXR1, ANXA1, ANXA10, ANXA5, ANXA6, ANXA7, AOPEP, AP1B1, AP1G1, AP2S1,
APBB2, APEX1, ARHGAP10, ARHGAP11A, ARHGAP32, ARHGAP35, ARHGAP9, ARHGDIB, ARHGEF3, ARMC8, ARNT2, ARPC4-TTLL3, ASCC3, ASF1A, ASL, ATF4, ATIC, ATP13A2, ATP13A3, ATP2A3, ATP5F1A, ATP5F1B, ATP6V1D, B4GALT1, BASP1,
BCLAF1, BGN, BHLHE40, BICC1, BIRC5, BMPR1A, BPNT1, BRCA2, BRCC3, BRMS1L, BZW1, C11orf58, C1QBP, C5orf46, CA12, CACNA2D1, CACNG8, CADM3, CALD1, CALM3, CAMK4, CANX, CAP1, CAPNS1, CAPRIN1,
CAPZB, CARD11, CAVIN1, CCAR2, CCDC66, CCDC80, CCDC85A, CCNA1, CCNA2, CCNB1, CCNB2, CCNYL1, CCT2, CCT3, CCT4, CCT5, CCT6A, CD200, CD274, CDC20, CDC45, CDC6, CDCA2, CDH11, CDH2,
CDH6, CDK12, CDK14, CDK6, CECR2, CELSR1, CEMIP2, CENPF, CENPN, CENPO, CENPU, CENPW, CEP41, CEP55, CEP78, CFH, CHAF1A, CHAMP1, CHCHD3, CHORDC1, CHST10, CHST3, CHSY1, CIP2A, CISD2,
CITED4, CKAP2L, CLIC4, CLN6, CLNS1A, CLSPN, CLTA, CLTC, CMTM3, CNN1, CNN2, COL11A1, COL16A1, COL1A2, COL4A4, COL5A2, COL8A1, COL8A2, COLGALT1, COMMD9, COXFA4, CPA4, CPPED1, CREB3L4, CREG1,
CRNKL1, CRYZ, CSE1L, CTCF, CTNNB1, CTPS1, CYRIB, DAAM1, DACT1, DAG1, DAPK1, DCN, DCP2, DCUN1D4, DDA1, DDIAS, DDIT4, DDX39B, DDX56, DEPDC1B, DHFR, DHX57, DHX9, DIAPH3, DICER1,
DIP2B, DKC1, DLG1, DLG5, DMD, DNAJC15, DNAJC24, DNAJC9, DNMT1, DOCK5, DOK4, DOP1A, DPP4, DPP9, DPYSL2, DPYSL3, DRP2, DSC3, E2F1, EBF3, EBNA1BP2, EDIL3, EDN1, EEF1D, EEF1G,
EHHADH, EID1, EIF2A, EIF3M, EIF4A1, EIF4EBP2, EIF4G1, EIF4G2, EIF4H, EIF5, EIF5AL1, EIPR1, ELOA, ELOF1, EMB, EMC1, EMILIN1, EML4, ENAH, ENC1, ENO1, ENOSF1, ENTPD7, EPDR1, EPHB2,
ERAP2, ERBB4, ERCC6, ERLIN2, ESYT1, ETF1, EWSR1, EXOSC2, EXT2, EXTL2, EZR, F2RL1, FAH, FAM111B, FAM120B, FAM13B, FAM177A1, FAM3C, FANCI, FAT1, FBLN5, FBN1, FBN2, FBXO5, FBXW5,
FCF1, FEN1, FERMT2, FERRY3, FILIP1L, FIRRM, FKBP3, FKBP5, FLNA, FLRT2, FNBP1L, FNDC3A, FNDC3B, FOSL2, FOXM1, FOXN3, FOXO3, FRMD6, FSTL1, FUS, FUT8, GABBR2, GALNT10, GALNT2, GAS2L3,
GATA4, GBP1, GCNT1, GCSH, GDAP1, GEN1, GGCX, GINS2, GINS4, GJA5, GLIPR1, GLIPR2, GLMN, GMFB, GNG12, GOLIM4, GPR158, GPRC5B, GRAMD2B, GRIA3, GRIK5, GSTCD, GSTM1, GTF3C2, GTF3C4,
GTF3C5, GTSE1, GULP1, GXYLT1, GXYLT2, H2AX, H2AZ1, H3-3B, HAPLN1, HAT1, HEATR1, HEG1, HHIP, HIGD1A, HIVEP1, HIVEP3, HJURP, HMGB1, HMGN1, HMGN2, HMMR, HMOX2, HNRNPA0, HNRNPA2B1, HNRNPC,
HNRNPD, HNRNPF, HNRNPH1, HNRNPL, HNRNPM, HNRNPU, HRAS, HSP90AA1, HSP90AB1, HSPA13, HSPA9, HSPB1, HSPD1, IFNAR1, IFRD2, IFT80, IGF1R, IGF2R, IGFBP3, IKZF2, IL1A, IL1R1, ILK, INPP5K, INTS11,
IPO13, IPO4, IPO5, IREB2, IRS2, ISG20L2, ITGA11, ITGA4, ITGAV, ITGB1, ITGB5, ITGB8, ITGBL1, ITSN1, JDP2, JPT1, JPT2, KCNK6, KCNT2, KCTD20, KHDRBS1, KIAA0586, KIF11, KIF15, KIF18B,
KIF20A, KIF20B, KIF21A, KIF22, KIF23, KIF26B, KIFC1, KIRREL1, KLHL4, KPNA2, KPNB1, KRT18, KRT8, KSR1, KTN1, LAMA2, LAMP2, LANCL2, LARP1, LASP1, LBR, LCTL, LDHA, LEMD3, LFNG,
LGR4, LIMA1, LIMS1, LITAF, LMCD1, LMNB1, LMNB2, LMO7, LMTK2, LOC102724428, LOC102724560, LOXL3, LPCAT2, LRP12, LRP5, LRP6, LRRC58, LRRC59, LRRFIP1, LYRM2, M6PR, MAML2, MAP1B, MAP1LC3B, MAP3K7CL,
MAP4K3, MAPRE3, MARCHF4, MARCKS, MATN2, MAZ, MCC, MCM10, MCM3, MCM4, MCM5, MCM6, MCM7, MDFI, MEF2A, MELK, MEST, METAP2, METTL2B, MFAP2, MFSD1, MICAL2, MINDY2, MKI67, MMP16,
MMP2, MN1, MOCS2, MOCS3, MOGAT2, MORF4L2, MPRIP, MPZL1, MRFAP1, MRPL15, MRPL3, MRPL33, MRRF, MRTFA, MRTO4, MSRB3, MSTO1, MTDH, MTFR2, MTG1, MTHFD1, MTRR, MYADM, MYBL2, MYH10,
MYH13, MYH4, MYL6, MYL9, MYRF, NANS, NASP, NAV1, NBPF1, NCAPD2, NCAPD3, NCAPG, NCAPH, NCBP1, NDST1, NDUFB10, NDUFC2, NEBL, NEDD9, NEK7, NF2, NFIA, NFIB, NFIX, NHP2,
NHSL1, NIFK, NIP7, NNMT, NOL6, NONO, NOP58, NQO2, NRAS, NREP, NSG1, NT5DC2, NTM, NUAK1, NUCKS1, NUP62, NXF3, NYNRIN, ODF2, OLFML3, OLIG3, OXA1L, OXCT1, OXTR, P2RX5,
PACS1, PACSIN2, PAF1, PAICS, PALLD, PAPPA, PAPSS1, PAQR4, PARK7, PARP1, PCBP1, PCDH10, PCDH9, PCED1B, PCK2, PCNA, PCNT, PCNX4, PCYT1A, PDE10A, PDGFC, PDGFRA, PDLIM3, PDLIM5, PDPN,
PEBP1, PEG10, PES1, PEX3, PFAS, PFN1, PGK1, PGP, PGRMC2, PHB1, PHB2, PHF5A, PHGDH, PHLDB2, PICALM, PIEZO2, PIK3C2A, PIP4K2C, PKMYT1, PKP2, PLAGL1, PLEK2, PLIN4, PLK1, PLOD2,
PLP1, PLPP4, PLXDC2, PMVK, PNPLA4, POFUT1, POGLUT1, POLE3, POLR1E, POLR2A, POTEF, PPHLN1, PPIA, PPIB, PPIL1, PPP4R1, PRDM4, PRICKLE1, PRICKLE2, PRKAA1, PRKAG3, PRKAR2A, PRKD2, PRMT6, PROC,
PRPF4, PRR11, PRRG1, PRRX1, PSAT1, PSD4, PSMA7, PSMB1, PSMB2, PSMD12, PSMD13, PSMD2, PSMD6, PSME3, PSPH, PTBP1, PTGFRN, PTGIS, PTGS1, PTK7, PTMA, PTPRB, PTTG1IP, PTX3, PVR,
PWWP3A, PXMP2, PYDC1, R3HCC1, RAB30, RAB33B, RACGAP1, RACK1, RAD18, RAD21, RAD23B, RAN, RBM12, RBM3, RBM8A, RBMS1, RCC1, RCC1L, RDX, RECK, RELCH, RFC3, RFC4, RGS4, RHOBTB3,
RIMOC1, RNASEH2A, RNF103-CHMP3, RNF40, RNGTT, ROGDI, RORA, RPL10A, RPL23A, RPL26L1, RPL27A, RPL5, RPL7, RPL7L1, RPL9, RPP25, RPS12, RPS19BP1, RPS20, RPS27A, RPS6KA2, RPS6KA4, RPSA, RRM1, RRM2,
RRN3, RSPRY1, RTEL1, RUNX1, RUVBL2, RXYLT1, S100A11, SACK1D, SAE1, SARS1, SCGB1D1, SCPEP1, SDC3, SDF2, SEC61A1, SEC61B, SEL1L3, SELENOS, SEMA3C, SEMA3D, SEPHS2, SEPTIN11, SEPTIN7, SERBP1, SERPINE2,
SERPINF2, SERPINH1, SET, SETD7, SF3B4, SGCD, SGK1, SGTA, SH2D4A, SH3BP4, SHCBP1, SHMT2, SIPA1L1, SIRPA, SKA1, SKA3, SKIL, SLC12A2, SLC19A1, SLC19A2, SLC20A1, SLC25A15, SLC25A21, SLC25A3, SLC25A5,
SLC26A2, SLC2A1, SLC30A1, SLC39A6, SLC44A1, SLC4A2, SLC4A3, SLC7A1, SLC7A2, SLC7A5, SLIT3, SMAD7, SMARCA2, SMARCA5, SMC3, SMC4, SMIM10L1, SND1, SNX3, SNX5, SOAT1, SOX17, SPACA7, SPAG5, SPC25,
SPDL1, SPECC1, SPOCK1, SPRY1, SPTAN1, SPTBN1, SREBF1, SRFBP1, SRGN, SRPRB, SRRT, SRSF1, SRSF2, SRSF3, SRSF6, SSBP1, SSC5D, SSR1, SSR3, ST14, ST3GAL5, ST6GAL2, STC2, STIP1, STK36,
STK38L, STK39, STT3B, STXBP6, SULF1, SULT1B1, SULT1E1, SULT2B1, SUMF1, SUPT16H, SUPT6H, SUV39H1, SVEP1, SVIP, SWAP70, SYNCRIP, SYNE2, SYNPO, SYT14, TACC3, TAGLN, TAGLN2, TARS1, TBX18, TBX20,
TCF19, TCP1, TEAD1, TEDC1, TERF1, TES, TFDP1, TFPI2, TFRC, TGFB2, TGFBI, TGM4, THBS1, THNSL2, THOC3, THUMPD2, TIAM1, TIMELESS, TIMM10, TLR4, TM2D2, TMCO1, TMEM14A, TMEM156, TMEM164,
TMEM237, TMEM44, TMEM50A, TMPO, TMPRSS4, TMSB4X, TMTC1, TNFRSF10D, TNFRSF8, TNIK, TNS1, TOMM22, TOMM40, TOMM5, TONSL, TOP2A, TOPBP1, TP53, TP53I3, TPBG, TPI1, TPM1, TPM2, TPM3, TPP2,
TPX2, TRA2A, TRA2B, TRAM2, TRIM66, TRIO, TSR1, TSTD2, TUBA1A, TUBA1C, TUBB, TUBB2A, TUBB2B, TUBB3, TUBB4B, TUFM, TUFT1, TULP4, TXNDC9, TYMS, U2AF1, U2AF2, UAP1, UBASH3B, UBB,
UBE2F, UBQLN1, UBXN10, UBXN2B, UGGT1, UHRF1, ULK4, UNC13B, UNC5B, URM1, USB1, USP5, USP7, UTP14A, VCAN, VCL, VDR, VIPR1, VOPP1, VPS72, VWA1, VWA8, WDHD1, WDR1, WDR41,
WDR76, XBP1, XPO1, XPO6, XRCC6, YIPF5, YWHAB, YWHAG, YWHAH, YWHAZ, ZBTB2, ZBTB38, ZC3H7A, ZDHHC20, ZDHHC5, ZFAND2A, ZFHX4, ZNF175, ZNF335, ZNF587B, ZNF614, ZNF703, ZNG1A, ZWINT, ZYX

Set: GSE233679 12 V 0 NICOTINAMIDE HUMAN
Study: GSE233679
